Organism: Homo sapiens
Source: Enrichr library RummaGEO DrugPerturbations 2025
Set type: genes differentially expressed after treatment with a drug or compound
Resource: https://rummageo.com/

Up-regulated or higher (9):
- ENPP3 (ectonucleotide pyrophosphatase/phosphodiesterase 3)
- ARHGAP33 (Rho GTPase activating protein 33)
- FASTKD5 (FASTK mitochondrial RNA regulator 5)
- RSRP1 (arginine and serine rich protein 1)
- RABGGTB (Rab geranylgeranyltransferase subunit beta)
- EIF4A2 (eukaryotic translation initiation factor 4A2)
- CMA1 (chymase 1)
- MED26 (mediator complex subunit 26)
- HERPUD1 (homocysteine inducible ER protein with ubiquitin like domain 1)

Down-regulated or lower (39):
- LONP1 (lon peptidase 1, mitochondrial)
- SERPINB2 (serpin family B member 2)
- JAG1 (jagged canonical Notch ligand 1)
- F3 (coagulation factor III, tissue factor)
- BCL2L14 (BCL2 like 14)
- B3GNT2 (UDP-GlcNAc:betaGal beta-1,3-N-acetylglucosaminyltransferase 2)
- SNRK (SNF related kinase)
- IL1B (interleukin 1 beta)
- CCDC158 (coiled-coil domain containing 158)
- CBY3 (chibby family member 3)
- CD69 (CD69 molecule)
- TEX101 (testis expressed 101)
- CCL2 (C-C motif chemokine ligand 2)
- ARHGEF10 (Rho guanine nucleotide exchange factor 10)
- SPRY2 (sprouty RTK signaling antagonist 2)
- GNE (glucosamine (UDP-N-acetyl)-2-epimerase/N-acetylmannosamine kinase)
- PRDM8 (PR/SET domain 8)
- TENT5A (terminal nucleotidyltransferase 5A)
- JUN (Jun proto-oncogene, AP-1 transcription factor subunit)
- CITED2 (Cbp/p300 interacting transactivator with ED-rich tail 2)
- RHOU (ras homolog family member U)
- SATL1 (spermidine/spermine N1-acetyl transferase like 1)
- ZFP36L2 (ZFP36 like 2 zinc finger CCCH-type)
- MAP10 (microtubule associated protein 10)
- MYC (MYC proto-oncogene, bHLH transcription factor)
- GFI1 (growth factor independent 1 transcriptional repressor)
- NETO2 (neuropilin and tolloid like 2)
- PDE4B (phosphodiesterase 4B)
- CDC42EP3 (CDC42 effector protein 3)
- CXCL8 (C-X-C motif chemokine ligand 8)
- SEPSECS (Sep (O-phosphoserine) tRNA:Sec (selenocysteine) tRNA synthase)
- ID2 (inhibitor of DNA binding 2)
- EGR1 (early growth response 1)
- C3orf80 (chromosome 3 open reading frame 80)
- DUSP6 (dual specificity phosphatase 6)
- TNF (tumor necrosis factor)
- NOCT (nocturnin)
- LCMT2 (leucine carboxyl methyltransferase 2)
- CXCR4 (C-X-C motif chemokine receptor 4)

Gene list: GSE201309 5 V 2 MATRINE HUMAN
Study: GSE201309
